Organism: Homo sapiens
Source: Harmonizome dataset Tahoe Therapeutics Tahoe 100M Perturbation Atlas
Set type: drug perturbation
Association: gene-drug perturbation associations by differential expression of gene following drug perturbation
Measurement: gene expression by RNA-seq

Increased expression (100):
MYH9, IGFBP3, EXT1, PLEC, IGFN1, SPTBN1, EEF2, NAV2, ICAM1, SEPTIN9, PLOD2, FAT1, PAX8, GPC6, VEGFA, KCNMA1, HIVEP2, CD44, SMAD3, APP, PALM2AKAP2, CRIM1, FNDC3B, PDLIM5, ZSWIM6,
TRIO, RNF213, KYNU, FLNA, MACF1, SAMD4A, TLE4, ABTB2, PABPC1, CREB5, MSN, P4HB, SERPINE1, TNIP1, INTS6, SHB, NDRG1, TGM2, IMMP2L, NFE2L1, CTBP2, MPRIP, GALNT2, DCBLD2, FUS,
LOC112694756, SOD2, HSPA8, DOCK5, TPM3, EPAS1, HSP90AB1, CSNK1A1, SRRM2, MYOF, HUWE1, EGFR, EIF4G1, SFTPA2, LHFPL2, CSF1, ABL2, PRRC2C, SLC7A5, ADAR, VPS13B, NRP2, NFE2L2, JAK1, LRRC59,
BHLHE40, HSP90AA1, SLC39A14, ITGB1, SPTAN1, PPP1R15A, TEAD1, AFF1, HNRNPA1, ENAH, NUP98, SUPT6H, TMED2, FRMD5, ANXA5, LPP, HSPA9, STAT3, LAMC1, TLN1, COPA, TUFT1, WNK1, LOXL2, SMG1

Decreased expression (100):
- VIM (vimentin)
- TMSB10 (thymosin beta 10)
- HSPA5 (heat shock protein family A (Hsp70) member 5)
- PTMA (prothymosin alpha)
- CP (ceruloplasmin)
- TPT1 (tumor protein, translationally-controlled 1)
- SCD (stearoyl-CoA desaturase)
- NUCKS1 (nuclear casein kinase and cyclin dependent kinase substrate 1)
- FTL (ferritin light chain)
- RTN4 (reticulon 4)
- RPS24 (ribosomal protein S24)
- RPL35A (ribosomal protein L35a)
- RPS6 (ribosomal protein S6)
- FRMD4A (FERM domain containing 4A)
- GCC2 (GRIP and coiled-coil domain containing 2)
- ABCA1 (ATP binding cassette subfamily A member 1)
- RAI14 (retinoic acid induced 14)
- S100A6 (S100 calcium binding protein A6)
- CTSD (cathepsin D)
- PLIN2 (perilipin 2)
- UBE2D2 (ubiquitin conjugating enzyme E2 D2)
- RPL34 (ribosomal protein L34)
- HMGB1 (high mobility group box 1)
- GNAS (GNAS complex locus)
- MT2A (metallothionein 2A)
- DIAPH3 (diaphanous related formin 3)
- ZMYND8 (zinc finger MYND-type containing 8)
- GDF15 (growth differentiation factor 15)
- ZC3HAV1 (zinc finger CCCH-type containing, antiviral 1)
- MDM2 (MDM2 proto-oncogene)
- CBX3 (chromobox 3)
- CHCHD2 (coiled-coil-helix-coiled-coil-helix domain containing 2)
- MTDH (metadherin)
- AKR1B1 (aldo-keto reductase family 1 member B)
- PFN1 (profilin 1)
- RPLP2 (ribosomal protein lateral stalk subunit P2)
- ASPH (aspartate beta-hydroxylase)
- CAVIN1 (caveolae associated protein 1)
- TAX1BP1 (Tax1 binding protein 1)
- RPS21 (ribosomal protein S21)
- SMC4 (structural maintenance of chromosomes 4)
- RPLP1 (ribosomal protein lateral stalk subunit P1)
- CD70 (CD70 molecule)
- OXR1 (oxidation resistance 1)
- ZFP36L1 (ZFP36 like 1 zinc finger CCCH-type)
- SLC5A3 (solute carrier family 5 member 3)
- UACA (uveal autoantigen with coiled-coil domains and ankyrin repeats)
- ANKIB1 (ankyrin repeat and IBR domain containing 1)
- KPNB1 (karyopherin subunit beta 1)
- THOC2 (THO complex subunit 2)
- UGCG (UDP-glucose ceramide glucosyltransferase)
- TM4SF1 (transmembrane 4 L six family member 1)
- CALM2 (calmodulin 2)
- PTBP3 (polypyrimidine tract binding protein 3)
- GOLGA4 (golgin A4)
- MINDY2 (MINDY lysine 48 deubiquitinase 2)
- TCEAL9 (transcription elongation factor A like 9)
- LAPTM4A (lysosomal protein transmembrane 4 alpha)
- LMAN1 (lectin, mannose binding 1)
- RBM25 (RNA binding motif protein 25)
- ACSL4 (acyl-CoA synthetase long chain family member 4)
- MAP1B (microtubule associated protein 1B)
- UBC (ubiquitin C)
- LY6E (lymphocyte antigen 6 family member E)
- TUBA1B (tubulin alpha 1b)
- RAP1B (RAP1B, member of RAS oncogene family)
- UBE2K (ubiquitin conjugating enzyme E2 K)
- DEK (DEK proto-oncogene)
- EIF1 (eukaryotic translation initiation factor 1)
- MRPS6 (mitochondrial ribosomal protein S6)
- IFI16 (interferon gamma inducible protein 16)
- TPM4 (tropomyosin 4)
- MMP7 (matrix metallopeptidase 7)
- HLA-A (major histocompatibility complex, class I, A)
- EIF5B (eukaryotic translation initiation factor 5B)
- CKAP4 (cytoskeleton associated protein 4)
- ARPC1B (actin related protein 2/3 complex subunit 1B)
- MAP3K2 (mitogen-activated protein kinase kinase kinase 2)
- RPS14 (ribosomal protein S14)
- SERPINE2 (serpin family E member 2)
- GARS1 (glycyl-tRNA synthetase 1)
- RPS5 (ribosomal protein S5)
- PTGR1 (prostaglandin reductase 1)
- IFIT2 (interferon induced protein with tetratricopeptide repeats 2)
- PTPN12 (protein tyrosine phosphatase non-receptor type 12)
- ARPC2 (actin related protein 2/3 complex subunit 2)
- USP3 (ubiquitin specific peptidase 3)
- RPL27A (ribosomal protein L27a)
- ADAM10 (ADAM metallopeptidase domain 10)
- CMSS1 (cms1 ribosomal small subunit homolog)
- ANAPC5 (anaphase promoting complex subunit 5)
- POTEF (POTE ankyrin domain family member F)
- PDIA4 (protein disulfide isomerase family A member 4)
- MYL12A (myosin light chain 12A)
- COTL1 (coactosin like F-actin binding protein 1)
- MYL12B (myosin light chain 12B)
- GLG1 (golgi glycoprotein 1)
- S100A9 (S100 calcium binding protein A9)
- RAB2A (RAB2A, member RAS oncogene family)
- HMGA1 (high mobility group AT-hook 1)

Gene list: TAK-733_A498
TAK-733 perturbation in A498 cell line (Tahoe Therapeutics)
